Organism: Homo sapiens
Source: Harmonizome dataset LINCS L1000 CMAP Signatures of Differentially Expressed Genes for Small Molecules
Set type: small molecule perturbation
Association: gene-small molecule associations by differential expression of gene following small molecule perturbation
Measurement: gene expression by L1000 assay

Increased expression (62):
1060P11.3, ALDOB, ANPEP, AZGP1, CA2, CALR, CD74, CLEC5A, CPA3, CREB3L2, CRIP2, CST6, CTSZ, ELANE, ENG, F13A1, FABP5, FN1, FSCN1, FST, FXYD5, GABRE, GATM, H2BC8, HLA-B,
HOMER3, HSD11B1, HSPG2, ITGA5, KCNJ15, LOC100286895, LTF, MNDA, MPO, NCAM1, NELL2, NRGN, NT5E, NUCB1, P4HB, PAK1, PLAU, PLIN3, PLVAP, POR, PRTN3, QSOX1, RASA4, RNF128, SCD5,
SERPINA5, SFRP1, SOX9, SRGN, STC1, SUV39H1, TF, TMEM158, TPM4, TTN, VIM, WNT5A

Decreased expression (120):
TPR, DMXL2, EIF5A, SUCLA2, BIRC3, TSPAN13, APPBP2, USP1, SMS, TUBB2B, HSPA8, PAICS, XPO7, USP22, PRPF4, ERBB3, MEIS1, ARPP19, GTPBP8, CTSK, CFTR, PTGDS, SGK1, TNFRSF10B, SFN,
ARMCX2, SC5D, RCHY1, DLD, G0S2, ENOPH1, UGCG, TOP2A, CFDP1, PLEKHB2, FAM13B, MYH10, PIK3C2A, LAPTM4B, ZMYM2, SAMD4A, ARMCX3, MOAP1, ZNHIT6, XPO1, IFT25, PBK, TFPI2, GULP1, SRSF11,
SEL1L3, CDK4, CDKN1B, BASP1, LUC7L3, SIK1, GPRC5A, WFDC2, RRP1B, RAB40B, HEXIM1, MARCKS, C2CD5, BAMBI, CREBL2, XBP1, IGF1R, NOTCH2NLA, EGR3, TXNDC9, SLC25A36, KIF2C, TES, RDH11, DDX42,
KYNU, KRT14, ENTPD4, ETNK1, TSPYL5, ASNS, DCPH1, RABGGTB, SELENOP, CARMIL1, SLC7A11, KRT17, IGF1, UCP2, ALCAM, MRPL19, NR4A1, NRIP1, RPIA, ASCL1, OAT, C6orf62, GCH1, HPRT1, SLC1A4,
ABI1, RNF167, CXCL13, NR4A2, LDHB, ADI1, PELI1, GEM, KIF2A, PEG10, RALA, MPZL1, NUP62, SSB, SLC7A5, MTHFD2, CEACAM5, KLF4, ZBTB1, MET

Set: BRD-K45435259_r(+)-sch-23390_MCF7_24.0_h_10.0_um
